Gene set: fluoxetine 62857 mouse GSE6476 sample 2618
Species: Mus musculus
Database: Enrichr library Drug Perturbations from GEO
Study: GSE6476
Set type: genes differentially expressed after treatment with a drug or compound
Resource: http://www.ncbi.nlm.nih.gov/geo/

Up-regulated or higher (274):
2900054C01Rik, Grp, Abhd3, Abhd4, Acot7, Actb, Actg1, Acvr1c, Anxa5, Ap1s1, Aplp1, Aqp4, Arl1, Atp1b1, Atp5f1d, Atp5mc3, Atp5me, Atp5mk, Atp6ap2, Atp6v0c, Atp6v1a, Atp6v1b2, Atp6v1f, B2m, Basp1,
Bdnf, Brinp1, Bsg, C1qa, C1qb, C330006P03Rik, C4b, Calr, Cd81, Cd9, Cfl1, Chchd10, Chchd2, Chga, Chgb, Clu, Cnn3, Cops9, Cox5a, Cox6a1, Cox6b1, Cox7a2, Cpe, Csf1r, Cst3,
Ctnnb1, Ctsb, Ctsd, Ctss, Dbi, Dclk1, Dctn1, Degs1, Dhrs1, Dner, Dstn, Dynll1, Dynlrb1, Eef1a1, Egr3, Eif3c, Epha7, Erc2, Fabp5, Fabp7, Fam107a, Fam13c, Fkbp1a, Fos, Frrs1l,
Gabarap, Gabrb1, Gapdh, Gde1, Gfap, Gja1, Cycs, Gm12481, Gm13363, Gm14419, Gm16374, GM19420, Gm3150, GM3601, Gm4076, Gm5526, Gm6788, Gm8225, Gm9790, Gng10, Gng3, Gpr17, Gprc5b, Gpx1, Grn,
H2bc13, H2bc4, Hagh, Hars1, Hax1, Hcfc1r1, Hexb, Hmgcs1, Hpcal4, Hsbp1, Hspa8, Hsph1, Hycc2, Idh1, Ier5, Ifitm3, Iqschfp, Itgb8, Itm2a, Kcnj10, Kcnk1, Kctd6, Kif5c, Klf10, Klhl2,
Lamp1, Laptm4a, Ldha, Lgals1, LHFP, Lingo1, Lmo2, LOC100503721, Lrpap1, Lxn, Ly6e, Ly86, Lynx1, Map1lc3b, Matn2, Mfap3l, Mllt11, Mmd, Morf4l1-ps1, Morf4l2, Mrpl39, Mrps6, Mt1, Mt2, Myl12b,
Myl6, Nckap1, Ndrg4, Ndufa1, Ndufb3, Ndufb6, Ndufc1, Ndufc2, Ndufv3, Nefl, Nefm, Nme1, Nme2, Nnat, Noct, Nop10, Nptxr, Npy, Nrn1, Ociad2, Odc1, Id3, Park7, Pcdh8, Pcp4,
Pde2a, Pebp1, Penk, Pgam1, Pgk1, Pls3, Ppia, Ppib, Ppp1r3c, Prdx1, Prdx6, Prkar1b, Prmt8, Prnp, Cap1, Ptn, Rasgrp1, Rgs2, Rgs4, Rgs5, Rheb, Rhob, Rida, Rnaset2b, Rpl34,
Rpl36al, Rpl39, Rpl7a, Rplp0, Rprm, Rps29, Rtn3, S100a6, Sat1, Scg2, Scg3, Scrg1, Sdhb, Selenow, Serpina3n, Sgk1, Sh2d5, Sh3bgrl3, Skil, Slc16a1, Slc20a1, Slc25a5, Slc4a10, Smim48, Snap47,
Snap91, Snca, Snrpe, Snx3, Sorl1, Sparc, Srp14, Stmn2, Stmn4, Stum, Sv2b, Syn1, Syne1, Tagln3, Tamalin, Tanc1, Tbca, Tma7, Tmem176b, Tmem47, Tmsb10, Tpt1, Trak2, Trf, Trim2,
Trnp1, Tspan3, Ttr, Tuba1a, Tuba1b, Tuba4a, Tubb2a-ps2, Tubb2b, Txn1, Ubb-ps, Ubc, Ube2e3, Uba52, Uchl1, Uqcr11, Uqcrb, Vdac1, Vgf, Vim, Vxn, Wipf3, Ywhab, Ywhah, Zwint

Down-regulated or lower (326):
Dlgap1, Rps28, Idh3g, 9630010G10Rik, Cspg5, Rab6a, Fau, Scn3b, B830032F12, Ndufa5, Lzts3, Dnm1, Stmn1, Mtfp1, Cdk14, Camk2b, Gad1, Capza2, Zfp445, Ahi1, Rapgef2, Hbb-b1, Ndufs2, Calb1, Rps11,
Gpi1, Rpl13, Olfm1, Rpl10a, Miat, Nptn, Ccdc85a, Ctxn1, Plpp3, Ndn, Gpd2, Ndufs5, Zbtb18, Rab2a, Septin7, Calm2, Tpi1, Nrbp2, Cpeb4, Nalcn, Slc6a15, Sqstm1, Itpka, Prxl2a, Rps21,
Gstm5, Gm5643, Chn1, Rbm3, Dsp, Ppp1cb, Coxfa4, Tceal3, Syt4, Rps5, Ryr2, Lrrn3, LOC100504837, Nrsn1, Camkv, Hmgn2-ps1, Psmc5, Hnrnph1, Naca, Ik, Pabpn1, Fam217b, Cadps, Plekhb1, Pja2,
Bhlhe22, Tspyl4, Bex1, Gm16409, BC094435, Arfgef3, Phyhip, Atp5f1b, 5031426D15Rik, Syt16, Ttc3, Rnf227, Eif4a2, Tmem130, Neurod6, Srrm2, Hnrnpk, Gm2897, Ywhaq, Ddx3x, Sparcl1, Got1, Ddx5, Dzank1, Atp6v1g2,
Hsp90ab1, Rpl13a, Hba-a2, Cadps2, Tppp, Atp2b1, Pnisr, Atp5pd, Maged1, 9130022E09, Rtn4, 8030445P17Rik, Id2, Dek, Grm5, Epc2, Gm12191, Gabra5, AW046287, Slc6a1, Rps27a, Pisd-ps1, Snhg8, Dynll2, Gpm6a,
Gria2, Malat1, Kifc2, R3hdm1, Phactr1, Ptma, Gm3373, Foxg1, Actr3b, Elmod1, Cpne6, Rtn1, Hnrnpu, Rps24, Apoe, Eef1b2, Rpl4, Sptan1, Akr1a1, Gria3, Aldoc, Rasgrf1, Mal2, Gas5, Tenm2,
Oaz1, Ndufv1, Ccn3, Grk3, Ppfia2, Fam171b, Rpl32, Eif4h, Appl2, Eif1, Rpl35, Rps10, Tspoap1, Ddn, Snhg11, Vbp1, Bex2, Luc7l3, Dgkz, Nsg2, Ptgds, Vsnl1, Rpl14, Serinc1, Rpl7,
Rpl14-ps1, Cnbp, Cox4i1, Adcy1, Gm2710, Septin4, Cacnb4, Itfg1, Fbxl16, Jph4, Lasp1, Rpl35a, Srsf5, Ppp3r1, Itpr1, Mbp, Rpl26, Rpl38, Celf5, Gabarapl1, Cck, Sowaha, Ldhb, Rpl36a, Rims1,
Syt1, Gprasp2, Map2k1, Cct6a, Gm5805, Gm10269, Lrrc58, Psd3, A830039N20Rik, Rps18-ps6, Rps16-ps2, Gria1, Gpm6b, Lhx2, Rpl22l1, Scg5, Negr1, Rps3a1, Tub, Gnai1, Gm10335, Zfp365, Ndufs7, Serpini1, Ftx,
Rps7, Rps27rt, Fut9, Itm2c, Rpl17-ps10, Rpl18a, Prkcb, Kcnc2, Osbpl1a, Mfge8, Hpca, Tspan7, Purb, Prdm8, Opcml, Stmn3, Sub1, Atp5f1a, Fbxl5, Rps19, Ppp3ca, Fkbp3, Srsf1, Marchf6, Gprasp1,
Smyd2, Slc12a5, Hnrnpa3, Tmem170b, Rpl11, Cltc, Ero1a, Rpl3, Ccnh, Rpl9, Meg3, Zkscan16, Fam81a, Crym, Rps8, Eno2, Drap1, Rpl23a, Aco2, Ly6h, Rpl31-ps12, Mrfap1, Glul, Camk2n1, Zcchc18,
Rpl27a, Uqcrc2, Pcsk1n, Tafa2, GM19558, Rplp2, Rplp1, Nbea, Unc80, Gucy1b1, Ddx17, Rps23, Pnck, Cadm1, Snap25, Nr1d2, Rps15, Mapk10, Rpl19, Pagr1a, Matr3, Vstm2a, Glrb, Adgrb3, Rasgef1a,
Eid1, Megf9, Ank, Nr2f1, Ptk2b, Rpl8, Tcf4, Mast3, Hnrnpa2b1, Abi2, Ndufb10, Rpl37a, Daam1, Arpc1a, Dbp, U2af1, Hlf, Nap1l5, Actr3, Clk1, Rpl37rt, Gm10268, Rpl21, Rpl17, Mtch1,
Scn2a
